Set: tropine-5790
Species: Homo sapiens
Database: Harmonizome dataset CMAP Signatures of Differentially Expressed Genes for Small Molecules
Set type: small molecule perturbation
Association: gene-small molecule associations by differential expression of gene following small molecule perturbation
Measurement: gene expression by microarray

Increased expression (100):
CCDC57, MUC7, A4GNT, IFFO1, GP2, IL32, PSG9, RIMS3, APAF1, PVR, KIR2DS1, HDAC11, ZER1, ALOX15B, ATP2A2, OMG, TNPO2, MED25, ING2, SEZ6L, MFAP3, OGDHL, STK11, KSR1, ZNF528,
RNASE2, DHRS12, ATP1A3, PDE2A, COBLL1, VPS13C, PDLIM7, ASIC1, ETV1, PSORS1C1, RAB27B, SP4, GPATCH4, ING4, FGF5, BCL11B, SEC61A2, CCL22, BEAN1, SNAPC2, SLC35D1, REEP2, EGFR, CPLANE1, SLC19A1,
ZNF224, RIPOR2, RAD23B, SYT5, LIG3, PRKCA, SLC4A4, SMG5, BAZ2A, LAMC2, ICOSLG, ATP9A, SLC6A6, CFAP69, KRT34, PRTN3, ARHGAP26, IFT27, ZNF639, RDX, SYNGR1, VCX2, PTPRU, GNL3LP1, CCT6B,
ELMO3, XYLB, NFKBIL1, DCN, ZC2HC1C, TNFSF12, DTNA, KYNU, FOXN3, ELSPBP1, KIAA0319L, ARHGEF10, CROCC, STK17A, RHEB, ADCK2, CCN3, AKAP5, GJA8, NRP2, CCNG2, PTGS1, COBL, CHRNA2, OR10H1

Decreased expression (100):
TRIM9, OR1G1, TNFRSF14, HOXC8, CLCA1, SND1-IT1, CYP17A1, POMT1, ZNF862, IPO8, LOC100287590, CCDC186, PRR14L, LOC729164, ADPRM, CARD8, ESM1, HSPA1L, ABHD8, OR12D2, STARD3, BEND5, GMEB1, BICC1, B3GNT3,
GRTP1, CCDC106, LYRM9, C1orf105, GPRASP1, CDK6, ASAP3, ANKRD2, GPR19, ATP7B, TUBA3C, FAM204A, LOC257152, NALF1, SLC46A3, SP1, STK16, TRPV1, CENPO, SCAI, ALS2CL, GNG4, CSF1R, H4C5, SLC12A8,
CCP110, PARM1, USP20, NTF3, GMIP, CFAP45, KRT8P12, PCDH17, FMOD, LRRC61, LSM14B, KLHL12, NCS1, IFT54, H1-3, PDE8B, ASPSCR1, NT5DC3, AGMAT, SCML2, CHRNA9, HIRA, HYAL3, CIDEB, CD53,
FRS3, BCORL1, MRM1, CLUHP3, METTL25B, LRP5L, GIT1, KCNS3, ZNF492, HOXC10, ABL2, IL17RB, TRAF2, FAM184A, SCG2, MMP3, TAF4B, PAK3, ZNF358, DUSP8, ARHGEF17, ST6GALNAC2, ART1, IGSF3, ZNF350
